Gene set: Mobilization Hair Permanent Alkylating GSE130054 2
Species: Homo sapiens
Database: Enrichr library RNAseq Automatic GEO Signatures Human
Study: GSE130054
Set type: genes differentially expressed between conditions of a GEO RNA-seq study

Up-regulated or higher (250):
ABCA12, ABCB4, ABCC3, ABCC8, ABCG1, ABHD17C, AC007192.4, AC010547.9, AC027612.3, AC027682.1, AC069368.3, AC093616.4, AC097523.3, ADAMTS15, AGGF1P8, AGTPBP1, AL135791.1, AMY2B, AP000347.4, APLN, AREG, ARHGEF4, ARPC4-TTLL3, ASPG, ATAD2,
ATAD3B, ATP12A, ATP6V1C2, BLOC1S2, BP-21264C1.1, BRCA2, C16orf78, C3orf36, CAPN8, CARD18, CCL28, CCSAP, CD24, CD244, CD36, CDC45, CDH17, CDH26, CDKN2B, CECR2, CENPP, CEP55, CGRRF1, CIP2A, CIT,
CMC2, CPA4, CPEB2, CPZ, CTAGE15, CTB-50L17.14, CTD-2116N17.1, CTSV, CUL9, CYFIP2, CYP4F3, DBX2, DCBLD1, DDB2, DDHD1, DDX11L1, DHFR, DHX32, DNA2, DNAJC5B, DSE, DTWD2, DUX4, E2F7, ECHDC1,
EDC3, EI24, ELMOD1, ELOVL4, ELOVL7, EML4, ENDOU, EXOC3L2, FAM13C, FAM3C2P, FANCI, FBXO22, FLG2, FOXD4L4, GCOM1, GGT6, GINS1, GM2A, GMNN, GNB4, GOLGA8B, GPATCH11, GRHL1, GSDMA, GTPBP8,
HK2, HNRNPA3P5, HTR2B, IDE, IGHA1, IGSF9B, IL13RA1, IL18, IL20RA, INPP5D, ITGA1, IVL, JKAMP, KB-1205A7.1, KIF11, KITLG, KLK11, KRT18P59, KRT71, LACC1, LDLRAD2, LIPH, LIPN, LRR1, MAB21L4,
MAP1A, MAP2K1, MASTL, MBOAT2, MCM10, MCM8, MME, MND1, MNMIP1, MRS2, MTND5P32, MTRF1L, MTRNR2L10, MYCBP, MYH6, NBPF26, NEDD8-MDP1, NETO2, NOTCH1, NOTCH4, ORC6, OTULIN, P2RY1, PALM2AKAP2, PANK1,
PAQR4, PCDHGB8P, PDE6B, PDSS1P1, PEX11G, PKD1P1, PKMYT1, PLA2G4D, PLA2G4F, PLCXD2, PLEKHA7, POLH, PRKX, PROM2, PRR5-ARHGAP8, PTGS1, PTPRJ, RACGAP1, RAP1GAP2, RASA4CP, RELN, RHOD, RNF138, RP1-145M24.1, RP11-142C4.5,
RP11-146B14.1, RP11-161H23.10, RP11-235E17.2, RP11-2J18.1, RP11-332O19.2, RP11-458D21.5, RP11-468E2.2, RP11-548K12.4, RP11-611O2.3, RP11-705C15.2, RP11-748H22.2, RP11-977G19.10, RP4-728D4.3, RP4-809F18.1, RRM2, RRM2B, SAXO2, SBSN, SCAI, SEC14L6, SELENOI, SEMA3G, SEMA6D, SENP3-EIF4A1, SERPINB13,
SHLD3, SLC15A1, SLC24A5, SLC26A9, SLC35F2, SLC5A1, SLC5A10, SLC5A2, SLCO4A1, SMAGP, SMN1, SPATA18, SPNS2, ST3GAL5, STC2, TAF9, TBC1D3I, TEX21P, THEM5, TJP2, TM7SF3, TMEM40, TMEM45B, TMPRSS11E, TMPRSS11F,
TNFRSF10B, TOP2A, TPTE2P2, TREM2, TRIAP1, TRMT44, TRPC6P1, TRPV3, TSPAN5, TYMS, UHRF1, UNC13B, UNC5B, UPK3BL1, USP1, VAMP7, VNN1, XG, ZMAT3, ZMYM5, ZNF579, ZNF887P, ZRSR2P1, ZWILCH, ZWINT

Down-regulated or lower (250):
ABI3BP AC003080.4 AC004057.1 AGO2 AGPAT1 ALAD ALKBH5 ANGPTL7 ANO6 ANOS1 ANTXR1 ANXA1 AP1S2 ARID5A ARL15 ATP8A2 B4GALT1 BCAM BGN C1R CACNG4 CAPNS1 CAV1 CBLN2 CCDC3
CD151 CD34 CD99 CDC42EP3 CDH13 CH507-152C13.4 CH507-42P11.8 CHD3 CHI3L1 CHST2 CLPTM1 COL12A1 COL16A1 COL17A1 COL18A1 COL4A2 COL5A2 COMMD3-BMI1 COMP CREB5 CSPG4 CTC-487M23.8 CU104787.1 CXCL14 CXCR5
CYB5D2 CYP7B1 DAD1 DAP DIRAS1 DNAJB1 DNAJB4 DPRX DSG2 ECE1 EFEMP1 EIF1 EPHB3 ERF EXPH5 FAT4 FBLN2 FERMT1 FGF18 FGFR3 FGL2 FSTL1 FTH1 FZD7 GABRR1
GAS1 GASK1B GFRA1 GNAI2 GPC5 GPR173 GPRC5B H2BC5 HERPUD1 HEY2 HMCN1 HOXC13 HS6ST1 HSPA1A HSPB1 HTRA1 ID4 IFITM3 IFRD1 IGFBP5 IGFBP7 IGSF9 IL31RA INMT-MINDY4 IRX1
IRX4 ISM1 ISY1-RAB43 ITGA2 IVNS1ABP JADE2 JAG1 JAG2 JUND KCNK2 KIAA1614 KRT8 LAMB3 LAMC2 LFNG LGR4 LGR5 LHX2 LIX1L LOC102724560 LOXL1 LRP5 LRRC15 LTBP2 LTBP4
LYPD6 MAGED4B MAML2 MASP1 MATN2 MAX MCAM MEX3B MFAP2 MGP MMP2 MRC2 MTND1P23 MXRA5 MYADM MYL9 NATD1 NCKAP5 NEDD9 NEK6 NFIX NLGN2 NOP9 NRN1 OLFML2B
OR52E1 PAMR1 PARD6A PDPN PHGDH PHLDB1 PIGT PKN1 PLA2G4A PLEKHA4 PLK1 PLOD1 PMEPA1 PNKD PODXL2 POGLUT1 PPAN-P2RY11 PPP1R15B PRPF4 PRR12 PSMB10 PTGER4 PTPRS PXDC1 PXDN
PYCR2 RAB11B RARRES2 RBFOX1 REXO1L6P RHOB RIPOR1 RNF103 RNF152 RP11-507K12.1 RP11-577H5.5 RP11-872D17.8 RPL21P2 SASH1 SDC2 SEMA3C SERPING1 SERPINH1 SESN3 SETP14 SFRP1 SH3PXD2B SHISA2 SIRPA SLC12A2
SLC1A4 SLC35F3 SLC3A2 SLC6A6 SLC6A8 SLC7A1 SLC7A5 SLC7A8 SLIT3 SMPD4P1 SORBS3 SORL1 SPDYE22P SPON1 SPRED2 SSBP3 ST6GAL1 STK39 STMN3 STON1 STON1-GTF2A1L SYNPO TBX1 TFAP2B TGFB1
TGFB2 THBS1 THBS2 TIMP2 TIMP3 TMEM263 TNC TNS1 TNS3 TNS4 TOB2 TPP1 TRABD2B TRIB1 TRPV4 TTC28 TUBA1A TULP3 WDR6 ZFP36L1 ZNF18 ZNF428 ZNF608 ZNF702P ZYX
